Organism: Homo sapiens
Source: Enrichr library LINCS L1000 Chem Pert
Set type: genes differentially expressed after treatment with a drug or compound
Resource: https://clue.io/

Up-regulated or higher (38):
ABCG1, ALDH1A1, ALDOC, ARHGAP29, ASPN, BLNK, CCN2, CDKN1A, COQ8A, CXCR4, FKBP11, FOS, GATA3, GJA1, HERPUD1, IFI27, INHBA, ISG20, LAMB1, MFAP2, MTHFD2, NEFL, PCK2, PHGDH, PMAIP1,
PSAT1, SESN1, SIK1, SLC16A6, SLC7A11, SNAP25, SYT1, TRIB3, TSC22D3, TSKU, UCHL1, WIF1, XBP1

Down-regulated or lower (25):
LGALS3 TARP FOLR1 HSPA1A PLIN2 HMG20B EIF5 JPT1 PDZK1IP1 FSCN1 CEACAM6 SFN MEX3D MNDA SLC5A3 HMGCS2 ADORA2B S100A9 SERPINA1 HSPA8 GABRE FSD1 RRM2 HP CXCL13

Set: LJP005 MCF10A 3H-dovitinib-3.33
